BRD-K79353516_-666_A375_6.0_h_10.0_um
Homo sapiens, Harmonizome dataset LINCS L1000 CMAP Signatures of Differentially Expressed Genes for Small Molecules

Set type: small molecule perturbation
Association: gene-small molecule associations by differential expression of gene following small molecule perturbation
Measurement: gene expression by L1000 assay

Increased expression (29):
- 1060P11.3
- ATF3 (activating transcription factor 3)
- BTG2 (BTG anti-proliferation factor 2)
- C14orf132 (chromosome 14 open reading frame 132)
- CCL2 (C-C motif chemokine ligand 2)
- CCND2 (cyclin D2)
- CCNG1 (cyclin G1)
- CDKN1A (cyclin dependent kinase inhibitor 1A)
- CEMIP (cell migration inducing hyaluronidase 1)
- CHI3L1 (chitinase 3 like 1)
- DDB2 (damage specific DNA binding protein 2)
- DHRS2 (dehydrogenase/reductase 2)
- FAS (Fas cell surface death receptor)
- FDXR (ferredoxin reductase)
- FHL2 (four and a half LIM domains 2)
- GDF15 (growth differentiation factor 15)
- GSTM3 (glutathione S-transferase mu 3)
- HMOX1 (heme oxygenase 1)
- ME1 (malic enzyme 1)
- NQO1 (NAD(P)H quinone dehydrogenase 1)
- PDGFA (platelet derived growth factor subunit A)
- RBP1 (retinol binding protein 1)
- RPS27L (ribosomal protein S27 like)
- SESN1 (sestrin 1)
- SQSTM1 (sequestosome 1)
- STC2 (stanniocalcin 2)
- TRIM22 (tripartite motif containing 22)
- TXNRD1 (thioredoxin reductase 1)
- ZMAT3 (zinc finger matrin-type 3)

Decreased expression (16):
- BUB1 (BUB1 mitotic checkpoint serine/threonine kinase)
- CCNB2 (cyclin B2)
- CHGB (chromogranin B)
- DEPTOR (DEP domain containing MTOR interacting protein)
- FKBP11 (FKBP prolyl isomerase 11)
- HMGCS1 (3-hydroxy-3-methylglutaryl-CoA synthase 1)
- IDO1 (indoleamine 2,3-dioxygenase 1)
- IFITM1 (interferon induced transmembrane protein 1)
- NEK2 (NIMA related kinase 2)
- S100A7 (S100 calcium binding protein A7)
- SPARCL1 (SPARC like 1)
- TBC1D31 (TBC1 domain family member 31)
- TNS3 (tensin 3)
- TRD (T cell receptor delta locus)
- TRDV3 (T cell receptor delta variable 3)
- UPK1B (uroplakin 1B)
